Set: isosorbide-2183
Species: Homo sapiens
Database: Enrichr library Old CMAP
Set type: genes differentially expressed after treatment with a drug or compound
Resource: http://www.broadinstitute.org/cmap/

Up-regulated or higher (100):
- ADORA3 (adenosine A3 receptor)
- AFDN (afadin, adherens junction formation factor)
- AKAP6 (A-kinase anchoring protein 6)
- AP1G2 (adaptor related protein complex 1 subunit gamma 2)
- AREG (amphiregulin)
- ARG2 (arginase 2)
- AVIL (advillin)
- B9D2 (B9 domain containing 2)
- BEST1 (bestrophin 1)
- BIN1 (bridging integrator 1)
- CCL20 (C-C motif chemokine ligand 20)
- CDC42BPA (CDC42 binding protein kinase alpha)
- CLDN7 (claudin 7)
- CNOT9 (CCR4-NOT transcription complex subunit 9)
- CTSE (cathepsin E)
- CYLD (CYLD lysine 63 deubiquitinase)
- CYP2A6 (cytochrome P450 family 2 subfamily A member 6)
- DDAH2 (DDAH family member 2, ADMA-independent)
- DNAH17 (dynein axonemal heavy chain 17)
- DNAJA4 (DnaJ heat shock protein family (Hsp40) member A4)
- DNAJB12 (DnaJ heat shock protein family (Hsp40) member B12)
- DSCAM (DS cell adhesion molecule)
- DSPP (dentin sialophosphoprotein)
- EPB41L4A-DT (EPB41L4A divergent transcript)
- EPHB1 (EPH receptor B1)
- FAM13A (family with sequence similarity 13 member A)
- FER (FER tyrosine kinase)
- FKBP5 (FKBP prolyl isomerase 5)
- FLT1 (fms related receptor tyrosine kinase 1)
- FLT3 (fms related receptor tyrosine kinase 3)
- GABRB2 (gamma-aminobutyric acid type A receptor subunit beta2)
- GP2 (glycoprotein 2)
- HIPK3 (homeodomain interacting protein kinase 3)
- ICOSLG (inducible T cell costimulator ligand)
- IGFBP5 (insulin like growth factor binding protein 5)
- IL1R2 (interleukin 1 receptor type 2)
- ISG20 (interferon stimulated exonuclease gene 20)
- KCNJ2 (potassium inwardly rectifying channel subfamily J member 2)
- KLF9 (KLF transcription factor 9)
- KMT2D (lysine methyltransferase 2D)
- KRT17 (keratin 17)
- KSR1 (kinase suppressor of ras 1)
- LIMK1 (LIM domain kinase 1)
- LMF2 (lipase maturation factor 2)
- LRRN3 (leucine rich repeat neuronal 3)
- MAPK8IP1 (mitogen-activated protein kinase 8 interacting protein 1)
- MEF2C (myocyte enhancer factor 2C)
- MMP19 (matrix metallopeptidase 19)
- MMP25 (matrix metallopeptidase 25)
- MR1 (major histocompatibility complex, class I-related)
- MS4A1 (membrane spanning 4-domains A1)
- MTARC1 (mitochondrial amidoxime reducing component 1)
- MTMR8 (myotubularin related protein 8)
- NCAPH2 (non-SMC condensin II complex subunit H2)
- NOL3 (nucleolar protein 3)
- NUDT18 (nudix hydrolase 18)
- NUP188 (nucleoporin 188)
- OLAH (oleoyl-ACP hydrolase)
- OR2B6 (olfactory receptor family 2 subfamily B member 6)
- OR2S2 (olfactory receptor family 2 subfamily S member 2)
- PDGFB (platelet derived growth factor subunit B)
- PER1 (period circadian regulator 1)
- PFKFB2 (6-phosphofructo-2-kinase/fructose-2,6-biphosphatase 2)
- PICALM (phosphatidylinositol binding clathrin assembly protein)
- PRELP (proline and arginine rich end leucine rich repeat protein)
- PRKY (protein kinase Y-linked (pseudogene))
- PROX1 (prospero homeobox 1)
- RARB (retinoic acid receptor beta)
- RBP4 (retinol binding protein 4)
- REM1 (RRAD and GEM like GTPase 1)
- RHOH (ras homolog family member H)
- RIMS3 (regulating synaptic membrane exocytosis 3)
- RIPOR2 (RHO family interacting cell polarization regulator 2)
- RPL7 (ribosomal protein L7)
- SDC2 (syndecan 2)
- SH3TC1 (SH3 domain and tetratricopeptide repeats 1)
- SLC12A3 (solute carrier family 12 member 3)
- SLC12A5 (solute carrier family 12 member 5)
- SLC13A3 (solute carrier family 13 member 3)
- SLC25A30 (solute carrier family 25 member 30)
- SLC35D2 (solute carrier family 35 member D2)
- SLN (sarcolipin)
- SPTB (spectrin beta, erythrocytic)
- STARD13 (StAR related lipid transfer domain containing 13)
- TBX6 (T-box transcription factor 6)
- TCN1 (transcobalamin 1)
- TFF2 (trefoil factor 2)
- THBS1 (thrombospondin 1)
- TMOD1 (tropomodulin 1)
- TMT1A (thiol methyltransferase 1A)
- TSC22D3 (TSC22 domain family member 3)
- TXNRD2 (thioredoxin reductase 2)
- VCAN (versican)
- WWOX (WW domain containing oxidoreductase)
- ZBTB16 (zinc finger and BTB domain containing 16)
- ZC3H7B (zinc finger CCCH-type containing 7B)
- ZER1 (zyg-11 related cell cycle regulator)
- ZFYVE9 (zinc finger FYVE-type containing 9)
- ZNF428 (zinc finger protein 428)
- ZNF609 (zinc finger protein 609)

Down-regulated or lower (100):
- ACADS (acyl-CoA dehydrogenase short chain)
- ADGRG2 (adhesion G protein-coupled receptor G2)
- ANKRD2 (ankyrin repeat domain 2)
- AOAH (acyloxyacyl hydrolase)
- APOBEC2 (apolipoprotein B mRNA editing enzyme catalytic subunit 2)
- APOL6 (apolipoprotein L6)
- ARMC7 (armadillo repeat containing 7)
- BGLAP (bone gamma-carboxyglutamate protein)
- C3 (complement C3)
- CA11 (carbonic anhydrase 11 (inactive))
- CBX7 (chromobox 7)
- CCDC88C (coiled-coil and HOOK domain protein 88C)
- CCL2 (C-C motif chemokine ligand 2)
- CD37 (CD37 molecule)
- CEP97 (centrosomal protein 97)
- COG4 (component of oligomeric golgi complex 4)
- CPTP (ceramide-1-phosphate transfer protein)
- DEPDC1 (DEP domain containing 1)
- EDC3 (enhancer of mRNA decapping 3)
- EHMT1 (euchromatic histone lysine methyltransferase 1)
- EPHB6 (EPH receptor B6)
- EPX (eosinophil peroxidase)
- ERN2 (endoplasmic reticulum to nucleus signaling 2)
- FGL1 (fibrinogen like 1)
- FLCN (folliculin)
- FMOD (fibromodulin)
- GABRA4 (gamma-aminobutyric acid type A receptor subunit alpha4)
- GBF1 (golgi brefeldin A resistant guanine nucleotide exchange factor 1)
- GPR21 (G protein-coupled receptor 21)
- GPRASP1 (G protein-coupled receptor associated sorting protein 1)
- GRPR (gastrin releasing peptide receptor)
- HNRNPA3P1 (heterogeneous nuclear ribonucleoprotein A3 pseudogene 1)
- HOXC8 (homeobox C8)
- HP (haptoglobin)
- IFI6 (interferon alpha inducible protein 6)
- IFT140 (intraflagellar transport 140)
- IKZF5 (IKAROS family zinc finger 5)
- IL1RAPL2 (interleukin 1 receptor accessory protein like 2)
- INO80D (INO80 complex subunit D)
- KIR2DS1 (killer cell immunoglobulin like receptor, two Ig domains and short cytoplasmic tail 1)
- KLK5 (kallikrein related peptidase 5)
- KMT5A (lysine methyltransferase 5A)
- KPNA5 (karyopherin subunit alpha 5)
- LOC100272228
- LOC171220
- LRP2 (LDL receptor related protein 2)
- LRP5 (LDL receptor related protein 5)
- LSM14B (LSM family member 14B)
- LY6E (lymphocyte antigen 6 family member E)
- LZTS3 (leucine zipper tumor suppressor family member 3)
- MDM4 (MDM4 regulator of p53)
- MINDY3 (MINDY lysine 48 deubiquitinase 3)
- MVD (mevalonate diphosphate decarboxylase)
- NDE1 (nudE neurodevelopment protein 1)
- NUPR1 (nuclear protein 1, transcriptional regulator)
- PADI1 (peptidyl arginine deiminase 1)
- PCDHGB5 (protocadherin gamma subfamily B, 5)
- PER3 (period circadian regulator 3)
- PIPOX (pipecolic acid and sarcosine oxidase)
- PLP1 (proteolipid protein 1)
- PLTP (phospholipid transfer protein)
- POLL (DNA polymerase lambda)
- POMGNT1 (protein O-linked mannose N-acetylglucosaminyltransferase 1 (beta 1,2-))
- PRKAB2 (protein kinase AMP-activated non-catalytic subunit beta 2)
- PRKCE (protein kinase C epsilon)
- PRSS12 (serine protease 12)
- RAB3IL1 (RAB3A interacting protein like 1)
- RHBDF2 (rhomboid 5 homolog 2)
- RHOB (ras homolog family member B)
- RNASE3 (ribonuclease A family member 3)
- RNF126P1 (ring finger protein 126 pseudogene 1)
- RUSC2 (RUN and SH3 domain containing 2)
- SCUBE3 (signal peptide, CUB domain and EGF like domain containing 3)
- SFXN1 (sideroflexin 1)
- SLC22A14 (solute carrier family 22 member 14)
- SLC22A5 (solute carrier family 22 member 5)
- SLC38A12 (solute carrier family 38 member 12)
- SLC8B1 (solute carrier family 8 member B1)
- SLCO1C1 (solute carrier organic anion transporter family member 1C1)
- SNAI1 (snail family transcriptional repressor 1)
- SPATA1 (spermatogenesis associated 1)
- STAG3L4 (STAG3 cohesin complex component like 4 (pseudogene))
- STK16 (serine/threonine kinase 16)
- SULT1B1 (sulfotransferase family 1B member 1)
- SURF2 (surfeit 2)
- TAF15 (TATA-box binding protein associated factor 15)
- TIMP2 (TIMP metallopeptidase inhibitor 2)
- TMBIM1 (transmembrane BAX inhibitor motif containing 1)
- TMC7 (transmembrane channel like 7)
- TNFRSF13B (TNF receptor superfamily member 13B)
- TPRA1 (transmembrane protein adipocyte associated 1)
- USP6NL (USP6 N-terminal like)
- VPS50 (VPS50 subunit of EARP/GARPII complex)
- VSIG10 (V-set and immunoglobulin domain containing 10)
- XDH (xanthine dehydrogenase)
- XYLT2 (xylosyltransferase 2)
- ZBTB22 (zinc finger and BTB domain containing 22)
- ZNF345 (zinc finger protein 345)
- ZNF74 (zinc finger protein 74)
- ZNF768 (zinc finger protein 768)
